Organism: Homo sapiens
Source: Harmonizome dataset Carcinogenome Chemical Perturbation Carcinogenicity Signatures
Set type: small molecule perturbation
Association: gene-small molecule perturbation associations by differential expression of gene following small molecule perturbation
Measurement: gene expression by L1000 assay

Increased expression (28):
- ABCC5 (ATP binding cassette subfamily C member 5)
- BDH1 (3-hydroxybutyrate dehydrogenase 1)
- PTGS2 (prostaglandin-endoperoxide synthase 2)
- ICAM3 (intercellular adhesion molecule 3)
- INPP4B (inositol polyphosphate-4-phosphatase type II B)
- CNRIP1 (cannabinoid receptor interacting protein 1)
- SLC37A4 (solute carrier family 37 member 4)
- AGR2 (anterior gradient 2, protein disulphide isomerase family member)
- TCEA2 (transcription elongation factor A2)
- HSPB1 (heat shock protein family B (small) member 1)
- MAP7 (microtubule associated protein 7)
- SYNE2 (spectrin repeat containing nuclear envelope protein 2)
- ZNF586 (zinc finger protein 586)
- COMP (cartilage oligomeric matrix protein)
- ST6GALNAC2 (ST6 N-acetylgalactosaminide alpha-2,6-sialyltransferase 2)
- HERC6 (HECT and RLD domain containing E3 ubiquitin protein ligase family member 6)
- LRP10 (LDL receptor related protein 10)
- STAP2 (signal transducing adaptor family member 2)
- TICAM1 (TIR domain containing adaptor molecule 1)
- PRR15L (proline rich 15 like)
- GINS2 (GINS complex subunit 2)
- HMOX1 (heme oxygenase 1)
- MSRA (methionine sulfoxide reductase A)
- BLCAP (BLCAP apoptosis inducing factor)
- ABHD4 (abhydrolase domain containing 4, N-acyl phospholipase B)
- SLC2A6 (solute carrier family 2 member 6)
- HEBP2 (heme binding protein 2)
- NPDC1 (neural proliferation, differentiation and control 1)

Decreased expression (29):
- PSRC1 (proline and serine rich coiled-coil 1)
- CDC20 (cell division cycle 20)
- CCNB2 (cyclin B2)
- STX1A (syntaxin 1A)
- PLK1 (polo like kinase 1)
- KIF20A (kinesin family member 20A)
- PMM2 (phosphomannomutase 2)
- DNAJA3 (DnaJ heat shock protein family (Hsp40) member A3)
- PFN1 (profilin 1)
- TOP2A (DNA topoisomerase II alpha)
- G3BP1 (G3BP stress granule assembly factor 1)
- NPTXR (neuronal pentraxin receptor)
- DNM1 (dynamin 1)
- RNF167 (ring finger protein 167)
- LBR (lamin B receptor)
- PSIP1 (PC4 and SRSF1 interacting protein 1)
- CACNG3 (calcium voltage-gated channel auxiliary subunit gamma 3)
- UBE2C (ubiquitin conjugating enzyme E2 C)
- DDN (dendrin)
- TMEM59L (transmembrane protein 59 like)
- FEZ2 (fasciculation and elongation protein zeta 2)
- CABP1 (calcium binding protein 1)
- CDKN2A (cyclin dependent kinase inhibitor 2A)
- CPAMD8 (C3 and PZP like alpha-2-macroglobulin domain containing 8)
- ARHGAP11A (Rho GTPase activating protein 11A)
- COPS7A (COP9 signalosome subunit 7A)
- SLC17A7 (solute carrier family 17 member 7)
- MGRN1 (mahogunin ring finger 1)
- KLHDC2 (kelch domain containing 2)

Set: CRCGN016_MCF10A.TP53.M_24H:B24
chlorambucil 11.06 um perturbation at 24 h in MCF10A.TP53.M (Carcinogenome)
